Organism: Homo sapiens
Source: Enrichr library RNAseq Automatic GEO Signatures Human
Set type: genes differentially expressed between conditions of a GEO RNA-seq study

Up-regulated or higher (250):
ABC7-42404400C24.1, ABCA5, ABCB10, ABCG1, AC007192.4, AC023283.1, ADAM17, ADCY2, ADI1, ADIPOR2, AEBP2, AK4, ALOX12, ARIH1, ARL2-SNX15, ARPP19, ASF1B, ATG4A, ATIC, ATP5F1C, B3GALNT2, B3GNT2, BBS1, BMP2K, BPNT1,
BPNT2, BTF3L4, C11orf24, C1orf216, CA2, CABLES2, CALU, CBL, CCDC163, CCNY, CDC123, CDC42, CDK8, CDKN2C, CNDP1, CNIH4, COX7A2L, CPSF7, CSNK1A1, CSPG4, CSRNP1, CTCFL, CTD-2192J16.17, CTD-2369P2.10, CTD-2545G14.7,
CTD-2574D22.6, CTNNAL1, CYB5R1, CYCS, CYP2D8P, DAP3, DAZAP2, DCAF6, DDIT4, DHX32, DIAPH1, DNAJB6, EHBP1L1, EI24, EIF2S2P3, ELL2, ENTPD8, EXO1, FAM114A2, FAM151A, FAM168B, FAM204A, FANCM, FASTKD5, FBXO25,
FBXO28, FBXO3, FDPS, FICD, FURIN, GALNT2, GARRE1, GCC1, GKAP1, GLI1, GLRX2, GPN1, GTF2B, H4C14, HIPK1, HSPA5, HYOU1, IDH3A, ILRUN, IMMT, INSIG1, INTS1, ITCH, ITM2B, KCMF1,
KCTD10, KCTD21, KCTD9, KDM6B, KIF1C, KLF9, KLHDC10, KLHL2, KLHL28, KMT5A, KPNB1, LONRF2, LRRFIP2, MAD2L1, MAP2, MAPK14, MARCHF6, MARK3, MCM6, MEX3C, MFAP3, MIPEP, MOB1B, MOCOS, MPC1,
MRPL19, MRPS31P4, MSL2, MSMO1, MT-ATP6, MT-ND2, MTA3, MTMR6, MTRNR2L1, MTRNR2L12, NCOA1, NDUFA9, NIBAN1, NPC1, NPM1P40, NUP88, OLA1, PACSIN2, PAFAH1B1, PAFAH1B2, PAGR1, PDCD7, PDHA1, PDP2, PEAR1,
PECR, PEX2, PFN1P2, PHACTR4, PHLPP2, PHTF2, PI4K2B, PIGA, PIGL, PIM1, PLCG1, POLR3C, PPCS, PPM1G, PPP1R15B, PPT2-EGFL8, PSMD1, PSMD14, PTP4A2, PTPN1, PTPRJ, RANBP9, RAP2B, RCC2, RDH11,
RIOK3, RNF168, RP11-108O10.8, RP11-15H20.8, RP11-26J3.4, RP11-347C12.3, RP11-61N20.3, RP11-958N24.2, RPS27L, S100A14, SCAF4, SCART1, SCD, SDHD, SETD3, SH2D6, SLC1A6, SLC25A4, SLC25A40, SLC35D1, SLC37A3, SLC7A1, SLC9A6, SMIM13, SP6,
SPAG5, SPAG9, SPATA12, SPRING1, SRGAP2D, SRP72, SRPRB, SRSF9, STARD4, STX6, SULT1A2, SULT1A4, SWAP70, TAF5L, TAX1BP3, TBC1D10B, TBCE, TCEA3, TCTA, TGFBR1, TLK2, TMED9, TMEM135, TMEM18, TMEM184B,
TMEM236, TMEM37, TMT1B, TMX1, TP53I3, TRAM1, TSPYL2, TXNDC11, TXNRD1, UBAP1L, UBE2A, UBR4, UCK1, USP6, VAPA, WDR76, XKR5, ZBTB43, ZFP91-CNTF, ZNF367, ZNF396, ZNF559, ZNF596, ZNF652, ZRANB1

Down-regulated or lower (250):
ABHD11, AC008132.13, AC243687.1, ACSF2, ADCY10P1, ADRB2, AFG1L, AGAP10P, AL021546.6, ALG12, AMER1, AP2B1, APOL2, APOLD1, ARFGAP1, ARHGAP18, ARMC5, ARMC9, ARPIN, ASB13, ATXN7L3B, B3GNT7, BCAN, BCL7A, BLOC1S4,
BRD3, BSCL2, BST2, BTC, C11orf71, C1RL, C2, C20orf204, C22orf46P, C2orf81, C6orf120, CA5BP1, CA6, CASP8, CATSPERG, CCDC192, CCDC30, CCDC92, CCM2, CCN1, CD74, CD99L2, CDC42SE1, CDK19, CEBPD,
CELSR3, CEP89, CFAP251, CFDP1, CKLF-CMTM1, CKS1BP3, CMC4, CPLANE2, CPNE1, CRELD1, CTD-2021A8.2, CTD-3074O7.11, CTSZ, CUBN, CXorf38, CYB561, DAGLA, DARS2, DBT, DDX60, DENND10P1, DHX34, DMPK, DMWD, DNAAF8,
DNAI4, EDC3, EIF4E2, EMC10, EPHB6, EXOC1, F8A1, FAM231D, FAM234A, FAN1, FGD3, FOXRED2, FRAS1, FYN, GABPB2, GALNT5, GATA2, GOLGA6L5P, GPR87, GPRIN2, GRAMD4, GUSBP9, H1-10, HCG4P3, HDDC3,
HELB, HELZ2, HERC6, HILPDA, HOXB8, HOXC6, HOXC8, IFI44, IFIT2, IMMP2L, INO80B-WBP1, INPP4B, ISG20L2, ITGA2, KANK1, KLF11, KLF8, KLK14, LAMB1, LAMC2, LEPR, LIG3, LPCAT1, LRFN4, LRP11,
LRRC37A3, LSM14B, LSP1, MANEAL, MARCHF9, MEGF8, MLH3, MTCL1, NAGPA, NEK11, NEK6, NEU1, NFIX, NME6, NOTCH4, NT5E, OASL, P3H4, PAFAH2, PCCA, PDCD4, PEDS1-UBE2V1, PEX6, PGM5, PJA1,
PKIB, PLAGL2, PLB1, PLEKHG2, PLEKHG4, PLK2, POLG, PPIC, PRKAB1, PRKX, PROSER3, PRRC2B, PRSS30P, PTCD1, PVR, PXDC1, PYGM, QPCTL, QSOX1, R3HDM2, RAB43, RBM19, RBMS2, REC8, RGS2,
RNF157, RNF213, RP11-124D2.7, RP11-124L9.6, RP11-12A20.7, RP11-15K19.2, RP11-162P23.2, RP11-163E9.2, RP11-196G11.1, RP11-216L13.17, RP11-266L9.4, RP11-298I3.5, RP11-309L24.4, RP11-329A14.1, RP11-561B11.2, RP11-762H8.2, RP11-98J23.2, RWDD3, SCML2, SCRG1, SDF2, SELENOH, SEMA3A, SESN1, SH3BP5L,
SHF, SIRAL2, SIX5, SLC1A4, SLC43A2, SLC9A7, SMIM11B, SNN, SNRPEP4, SPATA24, SPIN2A, ST3GAL3, ST6GAL1, STYXL1, SUPT3H, SVIL, SYTL2, TACC2, TAPBP, TBC1D16, TCAP, THBS1, TIMMDC1, TM9SF4, TMEM150A,
TMEM185B, TMEM205, TMEM250, TMEM8B, TP53, TPCN1, TRAF1, TRAPPC2, TSC2, TSC22D3, TTPAL, TUBBP5, UBE2F-SCLY, ZBTB3, ZBTB45, ZFP36L1, ZMAT1, ZNF282, ZNF518A, ZNF575, ZNF692, ZNF749, ZNF786, ZNF837, ZNF862

Gene list: Tmed9-Gated Cnih4 Tgfa Pro-Metastatic GSE125282 1
Study: GSE125282
